Organism: Homo sapiens
Source: Enrichr library RNAseq Automatic GEO Signatures Human
Set type: genes differentially expressed between conditions of a GEO RNA-seq study

Up-regulated or higher (250):
ACTR1A AFDN AHDC1 AHNAK AHRR AMOT ANKRD33B ANLN AP000769.1 AR ARID1B ARID5B ARL13B ATP1B3 BACH2 BAG3 BASP1 BBX BDP1 BEX4 BP-2189O9.2 BRIX1 BTF3 CADM1 CASP8AP2
CCDC167 CCDC88A CCNB1 CCNL1 CCT5 CCT6A CD44 CDC42 CDC5L CDK1 CDK4 CDK7 CDKN2B CDV3 CENPH CENPQ CEP55 CIP2A CLIC2 CLIC4 COL6A1 CPLANE1 CREM CTC-359D24.3 CTNNA1
CTNND1 DDX3X DLG1 DNAJC21 DNMT1 DOCK1 DROSHA DSP DST DVL3 EEA1 EIF1AX EIF2S3 EIF4A2 EIF4G3 EPB41L2 ERBIN EXOC3 EZR FAM149B1 FBXO5 FXR1 FYN GADD45B GLO1
GOLGB1 GPBP1 GPC4 HMCES HMGCR HMGCS1 HMMR HSP90AB1 HSP90B1 ICE1 IGF2 IGF2R INSR ITGB5 JMJD1C KATNA1 KIF11 KIF20B KIF2A KLF2 KLF6 KLHL4 LCA5 LIFR LRRFIP1
LSM4 LTV1 LUZP1 MACO1 MACROH2A2 MAFG MAP1B MAP3K1 MARCHF5 MARCHF6 MARCKS MCM4 MED10 MED19 MID1 MKI67 MRPS30 MSL1 MT-ATP8 MTRNR2L12 MTRNR2L4 MXI1 MYO10 MYO6 MYO9B
NADK2 NCAPG NCBP2 NDUFS6 NFIC NINL NIPBL NRIP1 NUP155 OSBPL8 P4HA1 PAIP1 PAPSS2 PBX1 PCDH19 PDCD4 PDPN PGM3 PHIP PHLDB2 PIK3CA PLOD1 PLOD2 PLP2 PLS3
PNISR PNRC1 POLR1C PPIA PRKDC PRP4K PSIP1 PSMD2 QKI RAD23A RAI14 RBBP6 RDX REV3L REXO1L1P RFC4 RGPD5 RHOU RNF168 ROCK1 RP11-1023L17.1 RP11-124L9.2 RP11-1264N5.1 RPL22L1 RPL35A
RPN1 RPS24 RRBP1 RSRC1 RTL8C SEC63 SELENOH SEPTIN6 SETBP1 SINHCAFP3 SKP2 SLC25A36 SLK SMC1A SMC4 SOX9 SREK1 SREK1IP1 SRRM1 SRSF10 SRSF4 STMN1 STRN SUB1 TARS1
TBC1D8B TCF7L2 TEAD1 TENT4A TENT5A TFAP2A TFPI TIMP2 TLE5 TM9SF3 TMED4 TMSB15A TNIK TPM4 TRA2B TRIO TUBA1A TUBA1B TUBA1C TXNIP UBALD2 UBE4B UBXN4 UBXN7 USP11
USP9X UTRN VCL VCP VDAC2 VEGFA VIM WAPL WASF2 WDR70 XPO5 ZBTB35 ZBTB7A ZC3H6 ZCCHC24 ZDHHC5 ZEB1 ZFAND3 ZFR ZMIZ1 ZNF292 ZNF318 ZNF43 ZNF451 ZSWIM6

Down-regulated or lower (250):
AARD, AC136289.1, ADAMTS19, ADCYAP1R1, ADSL, AICDA, ALDH1A2, ALDH6A1, ANXA3, AQR, ARL17B, ATIC, B3GALT1, BACE2, BCR, BEX1, C8orf33, CA14, CABLES1, CAV2, CCDC181, CCL5, CDHR4, CEACAM8, CELF4,
CGAS, CHCHD10, CKMT1A, CKMT1B, CNIH3, COX6B1, CRCP, CRMP1, CTRC, CXCL16, DAP3, DISP2, DLC1, DLD, DLEU1, DMAC2L, DMKN, DNASE1L3, DRC12, DSG3, EDNRA, EEF2K, EIF3K, EIF5AL1, EMC10,
EPHA6, EPHX2, ESRP2, FARSB, FBXL17, FBXO48, FERMT1, FERMT2, FLRT2, FOXP2, FRRS1L, GLA, GNPNAT1, GPI, GRB14, GRWD1, GTF2F2, GTPBP10, GULP1, HACL1, HCCS, HDDC3, HES7, HIF3A, HLA-DOA,
HLA-DPA1, HLA-DPB1, HLA-DQB1, HLA-DRB1, HOXA9, HYKK, IQANK1, ITGB8, KCNG4, KCNH6, KCNJ6, KCTD19, KIF1A, KLHL41, KLRD1, L3MBTL2, LEPROTL1, LRP2, LRRC37A, LRRC57, LYPD1, LYRM7, MCM7, MDH2, MEFV,
METTL8, MFHAS1, MGMT, MKLN1, MOCS3, MOGAT3, MOSPD2, MRM3, MRPS12, MRPS31P5, MSRA, MTARC1, MTMR9, MX2, MYT1L, NANOG, NCMAP, NDUFA10, NDUFA3, NIFKP4, NLGN1, NOC2L, NOL4, NPFFR1, NQO1,
NRXN3, NUFIP1, NUGGC, NUMBL, NWD1, ONECUT3, P3H1, PAK4, PAQR5, PARVB, PCDH10, PCDHA9, PCLO, PFAS, PHB2, PINX1, PKP4, PLA2R1, POLR2I, POLR3D, POLR3H, POMP, POU3F3, PPARA, PPP1R1A,
PRPF31, PRSS30P, PTGIS, RAB27A, RAB29, RASA4B, RASGRP3, RBM43, RCC1L, RDH13, RGPD6, RHD, RIC3, RIMS2, RP11-153I24.5, RP11-561B11.2, RP3-403A15.5, RP5-961K14.2, RP6-24A23.6, RPA1, RPE, RPP25, RPS27L, SAG, SBF2,
SCFD2, SCLY, SCN2A, SCN9A, SCO1, SDF2L1, SEMA3E, SERPINB9, SHPK, SHQ1, SIRT2, SLAIN1, SLC12A2, SLC15A1, SLC22A17, SLC24A4, SLC25A11, SLC25A46, SLC27A6, SLC43A2, SLC4A8, SLC6A20, SLC8A1, SLITRK5, SMAD6,
SMYD4, SNAPIN, SORBS2, SORD, SPNS2, SRI, SRP19, SRR, ST8SIA4, STK10, STYX, SYT14, TBCB, TBL1X, TECPR1, TFR2, TIMM50, TLCD2, TLR3, TMEM106A, TMEM144, TNFAIP2, TNNT1, TOX, TPT1,
TRABD2A, TRAP1, TRIM41, TRIM72, TRMT9B, TSC22D3, TTC38, TTC5, TUSC3, UFM1, UQCR10, WDR12, WDR3, WDR31, WDR36, WSCD1, XKR6, ZNF226, ZNF383, ZNF583, ZNF662, ZNF774, ZNF780B, ZNF793, ZNHIT1

Gene set: Insc-Derived Lysosomal Storage Niemann-Pick GSE157676 1
Study: GSE157676
